Gene list: CPC004 HA1E 6H-dorsomorphin dihydrochloride-10.0
Species: Homo sapiens
Database: Enrichr library LINCS L1000 Chem Pert
Set type: genes differentially expressed after treatment with a drug or compound
Resource: https://clue.io/

Up-regulated or higher (127):
ABCE1, ACAA2, ACSF2, ADAM17, ADCYAP1, ADRA1A, AFF1, AGER, AHCYL2, APOA1, ARHGEF6, ASCC1, ATP6V0A1, ATP6V0E1, BEX4, CASQ2, CD68, CFH, CLCNKB, COPZ1, CPD, CTNNAL1, CYP1A2, DCAF11, EID1,
EIF3J, ERG, FRY, H2AZ1, HSPG2, HTR3A, HTR5A, HUNK, HUS1, ID4, IFI44L, IFT81, IGF2R, IGFALS, IGHM, IL12A, IL16, IMPG1, INPP5B, ITGA10, ITGA2B, ITGB3, ITGB4, ITPK1, KATNA1,
KBTBD11, KCNA3, KCNQ1, KDM5B, KLHL20, LDLRAP1, LEPR, LETM1, LILRA6, LIMCH1, LONP2, LOX, LYST, MAPRE3, MARCHF1, MED13L, MRPL24, MSX1, NCAM1, NEU2, NPAS1, NPAS2, NPBWR2, NPHS1, NPHS2,
NPM1, NR0B2, NR2F6, NR3C1, NR3C2, NRSN2, NRXN3, NUDT7, OPRPN, OR1D2, PHC1, PIP4K2A, PLGRKT, PMP22, PNLIPRP2, PPP2R5D, PRPF18, PSG1, PSMD4, PTMA, PTPRC, PTPRO, PUS7L, RASGRP2, SMYD3,
ST3GAL6, SYNRG, TADA3, TAF6, TANK, TBC1D1, TCF3, TCP11L1, TG, TGFB2, TGFBR2, TGM3, TIMP3, TMEM62, TRD, UCP3, ULK2, WASHC3, YIF1B, ZBTB24, ZKSCAN4, ZNF148, ZNF174, ZNF512B, ZNF821,
ZNF83, ZNF862

Down-regulated or lower (194):
A1CF, ABCD2, ACAT1, ACTB, ACTL8, ACTN2, ADAMTS2, ADCK2, ADCY2, ADM, AICDA, AKAP10, AKR1C1, ALOX12, AMPD3, ANKHD1, ANKRD55, ANPEP, ANXA5, AP1M2, AP3D1, AP3S2, APOC2, APOE, APPBP2,
AQP1, ARHGAP25, ARHGAP28, ARID5B, ARIH2, ARL4D, ARPC2, ARSL, ASMTL-AS1, ATP6V1D, ATP8B4, ATXN7L1, AUH, BABAM2, BCAT2, BCR, BGN, BLOC1S1, BORA, BRD3, BSPRY, CA12, CACNB1, CALM1, CAMK1G,
CAPRIN1, CARMIL1, CASP3, CASP6, CBR3, CCHCR1, CCL5, CCNT2, CCR9, CCT8, CD28, CDK14, CEACAM5, CELSR1, CENPC, CEP85, CFLAR, CHI3L1, CHIC2, CHTOP, CLDN11, COL8A1, COL9A2, COPZ2, COQ8A,
CREBBP, CRLF2, CTSH, CTTN, CYP27B1, CYP2A7, CYP3A43, CYP4F11, DDX3X, DEPDC5, DHRS2, DMAC2L, DNAI2, DNAJA3, DOK4, DPYD, DR1, DSCR4, DSG2, DTNB, DVL3, DYNC2LI1, DYRK1B, EGFR, EHMT1,
EIF2B1, EIF4A1, ELAC1, ELF5, EML3, EPB41L2, EPHA3, EPO, ESPL1, ESR1, ESRRA, FABP5, FAM13A, FAM162A, FAM163A, FBXL6, FCHSD2, FKBP4, FLOT1, FPR3, FTCD, GDI2, GET1, GFER, GINS4,
GLP2R, GNA12, GNAS, GNAT1, GNPDA1, GOLGA7, GPRC5B, GTF2E2, HADHB, HAND2, HDGFL3, HEBP1, HEG1, HESX1, HFE, HIKESHI, HLF, HLTF, HOMER2, HROB, HSD17B11, IQGAP1, JADE2, JMJD6, KHDC4,
KIF14, KIT, KLHL21, LIPA, LYRM1, MAP2K5, MAPKAPK2, MNAT1, MUC1, MYL9, NNT, NOSIP, NUS1P3, OXA1L, PHGDH, PHKG2, PLSCR3, PPP1R17, PTGS1, PTK2B, PVRIG, PXDC1, RAB3GAP1, RALA, RBM12B,
RECK, RFX5, RXYLT1, SATB1, SDHB, SGCB, SH3BP5, SKIC2, SPAG7, STAT3, STAT5B, TCERG1, TMCO1, TP53BP1, TSPAN3, TSR3, TWF2, WDR26, ZNF586
